LJP005 MCF7 3H-CP466722-10
Homo sapiens, Enrichr library LINCS L1000 Chem Pert

Set type: genes differentially expressed after treatment with a drug or compound
Resource: https://clue.io/

Up-regulated or higher (64):
PSCA, MAPT, ABCA8, TMT1A, RARRES1, GADD45B, TNFAIP2, ADAM10, EPHA3, ACKR3, TIMP3, FRZB, RSRP1, PLA2G2A, SUV39H1, ARID4B, PAN2, STK39, TUSC3, CAPN1, C2CD2, CHRDL1, MGP, MT1F, LAMB1,
MYO6, MT1E, MYOF, ADGRG6, CYP1B1, TMEM176B, VCAM1, IGFBP5, KCNJ15, BPHL, FAS, ENPP2, SAT1, VCAN, PCSK5, EGR1, SFRP4, TFPI, SNX10, COL14A1, ALDH1A3, SPON1, IGF1, MX2, SLC2A10,
VPS13C, CD24, NEAT1, H2BC8, CRISPLD2, ADIRF, SERPINA3, LAMP5, KRT7, H1-2, TOMM34, F3, FBLN1, EGFL6

Down-regulated or lower (34):
- ADGRE5 (adhesion G protein-coupled receptor E5)
- ADRB2 (adrenoceptor beta 2)
- ALDH3A2 (aldehyde dehydrogenase 3 family member A2)
- AQP3 (aquaporin 3 (Gill blood group))
- BHLHE40 (basic helix-loop-helix family member e40)
- C6orf62 (chromosome 6 open reading frame 62)
- CALML3 (calmodulin like 3)
- CALML5 (calmodulin like 5)
- CCND2 (cyclin D2)
- CEACAM1 (CEA cell adhesion molecule 1)
- CEBPA (CCAAT enhancer binding protein alpha)
- CLC (Charcot-Leyden crystal galectin)
- DEGS1 (delta 4-desaturase, sphingolipid 1)
- FAR2 (fatty acyl-CoA reductase 2)
- G0S2 (G0/G1 switch 2)
- ID2 (inhibitor of DNA binding 2)
- IL32 (interleukin 32)
- LAPTM4B (lysosomal protein transmembrane 4 beta)
- MAP2K3 (mitogen-activated protein kinase kinase 3)
- PPP1R13B (protein phosphatase 1 regulatory subunit 13B)
- REEP1 (receptor accessory protein 1)
- RGS2 (regulator of G protein signaling 2)
- RPIA (ribose 5-phosphate isomerase A)
- RRS1 (regulator of ribosome synthesis 1)
- SERPINA1 (serpin family A member 1)
- SGK1 (serum/glucocorticoid regulated kinase 1)
- SLC7A1 (solute carrier family 7 member 1)
- SLC7A5 (solute carrier family 7 member 5)
- SNAI2 (snail family transcriptional repressor 2)
- SOX9 (SRY-box transcription factor 9)
- SPP1 (secreted phosphoprotein 1)
- STUB1 (STIP1 homology and U-box containing protein 1)
- TM4SF1 (transmembrane 4 L six family member 1)
- TYRP1 (tyrosinase related protein 1)
